Organism: Homo sapiens
Source: Harmonizome dataset LINCS L1000 CMAP Chemical Perturbation Consensus Signatures
Set type: small molecule perturbation
Association: gene-small molecule associations by differential expression of gene following small molecule perturbation
Measurement: gene expression by L1000 assay

Increased expression (2):
- HMOX1 (heme oxygenase 1)
- HSPA1A (heat shock protein family A (Hsp70) member 1A)

Set: MD-049
